Organism: Homo sapiens
Source: Harmonizome dataset Carcinogenome Chemical Perturbation Carcinogenicity Signatures
Set type: small molecule perturbation
Association: gene-small molecule perturbation associations by differential expression of gene following small molecule perturbation
Measurement: gene expression by L1000 assay

Increased expression (14):
CASP2 COMP NUTF2 MDM4 MTA2 EIF2S3 INPP4B AGR2 DHRS2 HNRNPL CEBPD STT3A KIF5C TCEAL4

Decreased expression (14):
SLC35F2, HMG20B, SCYL3, OXA1L, DERA, LYPLA1, KDM3A, TXNDC9, BPHL, COG2, PSMB8, RPIA, RNF167, RPS6KA1

Gene list: CRCGN016_MCF10A.WT.HP_24H:F24
2-methylaniline 11.18 um perturbation at 24 h in MCF10A.WT.HP (Carcinogenome)
